Gene list: CRCGN014_HEPG2_3H:P23
Species: Homo sapiens
Database: Harmonizome dataset Carcinogenome Chemical Perturbation Carcinogenicity Signatures
Description: withaferin-a 5.0 um perturbation at 3 h in HEPG2 (Carcinogenome)
Set type: small molecule perturbation
Association: gene-small molecule perturbation associations by differential expression of gene following small molecule perturbation
Measurement: gene expression by L1000 assay

Increased expression (78):
HSPA1A, DDIT4, BAG3, EGR1, DNAJB1, TIPARP, LPAR2, DNAJB2, CDK7, PLSCR3, CNPY3, CARMIL1, JMJD6, VGLL4, HSPA1B, PMM2, HSPA6, FOXO4, TERF2IP, IER5, H2BC12, BLCAP, CIAO3, FOSL1, FRS2,
SYNGAP1, PIK3R4, ABHD4, ZFP36, PRPF38B, ASCC3, FOXJ3, MAMLD1, EGF, HSPA4L, TNFSF9, NKRF, IER2, HMOX1, ANO1, TBPL1, SNIP1, RNMT, CDK5R1, CGRRF1, NUP58, NCOA3, KDM5A, C5, TES,
UBA6, ALKBH1, NCK1, CYCS, PARP2, MTHFD2, FCHO1, MEST, SUZ12, CHN1, TERT, KIF1B, TATDN2, PLS1, MAP7, POLG2, GADD45B, DUSP2, GTF2E2, GPATCH2L, NR4A2, CCNT1, MELK, EGR3, CBR3,
ULBP2, PRKCH, ABTB2

Decreased expression (61):
LDHD CD320 COG7 CCNB2 ZNF586 TARBP1 GNAS MAPK13 RPS4Y1 BPHL FASTKD5 ETFB TMEM109 TRAP1 CCDC86 ARID5B HSD17B11 RPP38 FABP5 TCEAL4 TLR4 FGFR4 MYC PEG10 CASP7
NRIP1 SLC35F2 UGDH STUB1 OXA1L GET1 HAT1 NDUFB11 CDC20 FCN1 PECR CRELD2 CASQ2 ERBB2 CHST2 MYOC SDF2L1 FHL2 CD302 KLHL9 CXCL14 FXN HMGCS1 SGCA PCOLCE2
LXN MRPS16 DCK HLA-DMA NDN REPIN1 SOAT2 NGRN HOXB5 TCEAL1 ISOC2
